Gene list: Up-regulated Genes In Cerebellum Of 6 Mon HD Q175 Mice Vs Q20 GSE73468
Species: Mus musculus
Database: Enrichr library HDSigDB Mouse 2021
Study: GSE73468
Set type: gene signatures collected for Huntington's disease research
Resource: https://www.hdinhd.org/

Genes (1377):
Pds5a, Glmn, Lrrc24, Tmem60, Sf3b5, Accsl, Rps18, Chrm4, Cdkal1, Guf1, Pask, Rnf215, Mitf, Atg4a-ps, Syndig1l, Fam13b, Arhgef25, Lrpap1, Rplp1rt, Ndn, Rpl13, Rpl18a, Mycbp2, Ifitm10, Acot10,
Uggt2, Polr3a, Myef2l, Arf1, Utrn, Fxyd7, Ntrk3, Asb6, Arhgef15, Nell2, Ltbp4, Grn, Sema6b, Serping1, Kdelr1, Mri1, Zc3h7b, Lrfn3, Tulp3, Exo5, Ints14, Nxn, Ggn, Ica1, Washc1,
Cacng8, Ptpa, Capn12, Adamts18, Pspc1, Mrpl13, Kcnk12, Rgs17, Tesc, Gpd1l, Smim7, Nsmaf, Ctbp1, Stxbp5l, Lhfpl2, Ly6h, Kat5, Syt1, Dpm3, Arpc1a, Clcc1, Rps14, Bex6, Pgp, Sez6,
Ndufb11b, L3mbtl3, Nap1l4, Mphosph6, Cst7, Srsf4, Drap1, Tsen34, Tunar, Alkbh7, Psme2, Nalcn, Isoc1, Micos10, Usp34, Marchf9, Slitrk3, Focad, Rnmt, Dmap1, Chchd2, Ndst3, Trmt2b, Dnajc30, Ilk,
Nudt19, Ngrn, Polr2m, Prdx2, Pax6, Flot1, Aprt, Tomm40l, Ddx46, Dync1i1, Hp1bp3, Snhg16, Ano8, Akap12, Rpl8, Comtd1, Armc5, Tmed1, Sdccag8, Wrap73, Zfpm2, Exoc7, Sf3b4, Smim10l2a, Gadd45gip1,
Mcrip2, Birc6, St8sia3, Rplp2-ps1, Zfr2, Rpp40, Cbr1, Rpl23, Get4, Nlgn1, Scrn2, Trerf1, Grk6, Ssbp1, Tmem14c, Tbc1d16, Brinp1, Slc22a17, Dlg3, Tiam2, Tbc1d31, Sem1, Plppr3, Yeats4, Abhd11,
Chmp6, Macf1, Mrpl12, Ctdp1, Ankrd13a, Stard5, Tpm1, Camk2n2, Atp6v1g1, Psmb6, Slc8a1, Hpcal4, Sirt4, Lysmd1, Myl6b, Rpl29, Amer3, Sbf2, Setx, Itgb3, Capn1, Pik3cb, Trhde, Irf2bp1, Ctps2,
Satb1, Cox20, Cblb, Hydin, Lamtor4, Atg2a, Haus7, Nenf, Lsm4, Terf1, Gpr162, Nbea, Ankrd27, Sema5a, Arpc4, Mbd5, Rtn2, Sox4, Rps5, Endog, Flcn, Btbd17, Pabpc4, Actr5, Tmsb4x,
Znhit1, Tbrg1, Meg3, Snap47, Klhl17, Fam149a, Cdk5r1, Zc3h13, N4bp3, Snx24, Edf1, Ccdc61, Enho, E2f3, Il12rb2, Chd3, Haus4, Ddrgk1, Rhbdl1, Ndufb3, Grk4, Pcdhb16, Ccdc22, Tnc, Ppm1h,
Arhgef10l, Ccnd1, Brpf3, Myt1, Ndufa7, Eml5, Fbxo11, Dnajb3, Pgm2l1, Sfrp4, Nckap5l, Rnpep, Tmem50a, Rprm, Ano3, Rnf220, Pmm2, Fbxo21, Slc25a4, Pop7, Slc25a38, Calb2, Psmb5, Atp8a1, Ring1,
Mtmr14, Kptn, Laptm4a, Inpp4b, Wrnip1, B3gat3, Ndfip1, Brinp3, Uqcrc1, Rac3, Alms1, Ntf3, Wsb1, Cryl1, Strip1, Kcnmb4, Sfxn1, Fkbp8, Lrrk2, Dok7, Rabac1, Slk, Clta, Fbl, C1ql2,
Plekha5, Dlg5, Galt, Ldlrad4, Hace1, Sstr3, Maea, Ap4s1, Galk1, Gas1, Oplah, Dapk1, Fancl, Ndufs7, Rbm45, Nvl, Ddt, Parp12, Cmpk2, Slc2a6, Metrn, Cdyl, Cspg5, Mmp16, Uqcc3,
Rpl11, Celf5, Rhof, Nrg3, Ctsl, Rrp1, Fau, Gprasp2, Lgr5, Ino80b, Rps2, Phax, Ssh2, Chchd10, Tmsb10, Ncald, Psme1, Vps50, Pstk, Tomm6, Mta1, Ap2s1, H2aj, E2f2, Dock11,
Tceal3, Ephb1, Crot, Selenom, Fdxacb1, Nudt16l1, Bmp5, Cetn3, Erc1, Mpnd, Brinp2, Tlx3, Slc6a15, Meis3, Trpm4, Nav3, Pex14, Pja1, C1qtnf4, Rps27a, Sipa1l2, Gnb5, Prpsap1, Rab4b, Bscl2,
Rab8a, Uqcr11, Ndufaf8, Srsf11, Comp, Top2b, Lrrc4c, Ascc2, Gpr85, Ccdc71, Wdr24, Sv2b, Pdcd2, Arsb, Ndufb6, Rims3, Gtf2ird2, Cask, Acadm, Uck1, Cdkl1, Dusp28, Igfbp4, Rab22a, Fbh1,
Map3k10, Plppr1, Ndufc1, Hspa2, Ptprn2, Map3k11, Kank2, Mab21l1, Rraga, Klhl26, Phf2, Rhob, Rps15, Tmem161a, Atp9a, Uqcr10, Rnf126, Keap1, Efhd2, Bloc1s4, Gramd1a, Rgma, Pnck, Mturn, Rpl23a,
Cbfa2t3, Rapgef4, Lage3, Bcl2l15, Ndufb5, Aggf1, Bdh1, Mtmr12, Rnaseh2b, Lnx2, Mapre3, Sh3bgr, Nol4, Smim12, Jun, Nob1, R3hdm4, Nedd4l, Fbxw4, Rpl6, Smyd2, Scn11a, Uncx, Fbll1, Letm2,
Cbx2, Rps17, Arpc1b, Sec61a2, Nipsnap2, Lyrm2, Tmem191, Inka2, Fjx1, Blmh, Cog7, Vps35l, Ddx49, Rpl38, Prrc1, Rps27l, Mettl26, Epb41l4b, Dsc2, Arglu1, Cdh8, Mid1ip1, Maged2, Cntnap2, Btbd8,
Syne1, Snx32, Agk, Msh2, Marcksl1, Cnot2, Slc26a11, Hjurp, Acsbg1, Ttll1, Mtpap, Galnt11, C1qc, Ccdc85b, Nae1, Idnk, Gtf3c6, Magee1, Ndufs8, Paqr3, Pard6g, Cst3, Rdx, Fbxl15, Lcmt2,
Ahdc1, Rftn1, Fam221a, Tcaf1, Prkdc, Ogfr, Manbal, S100a6, Nudt22, Nfix, Psmg4, Pcsk1n, Mfsd11, Tubgcp5, Barhl2, Baz2b, Abtb1, Pak1ip1, Col9a3, Acvr1c, Mrps23, Mrpl28, Cdc16, Ttc9b, Oxsr1,
Kdm1a, Grik5, Pde1c, Rasgef1a, Tbcb, Krt10, Dmwd, Kctd8, Nfu1, Atp13a2, Dnpep, Zfp28, Kif26b, Cmtr2, Cenpf, Hmg20a, Suclg1, Ano5, Zbtb8b, Rab3ip, Atxn7l3, Itm2c, Rab5c, Jtb, Ttc19,
Golga4, Trir, Riok1, Gorasp1, Tmem121, Rab35, Rbx1, Plpp7, Cntn6, Atg4d, Pcdh8, Polr2l, Ephx4, Adrm1, Abhd16a, Crip2, Marcks, Trappc11, Timm50, Ndufa2, Rchy1, Fam135a, Slit3, Bach1, Anapc5,
Pcnx2, Mga, Lnx1, Rgs9, Nol9, Akap9, Rnf187, Ddah2, Cdc25a, Sppl3, Chchd1, Ate1, Fam163b, Lcmt1, Pick1, Vma22, B4galt7, Csmd3, Galnt2, Cdh7, Tor2a, Ube3b, Tcf25, Ndufs3, Cacna2d1,
Rpp25l, Pkd2, Chd7, Fbxo25, Nfrkb, Ryr2, Lrp12, Zfp92, Akr1a1, Atoh8, Cacna1e, Cd70, Tmem158, Abcb10, Gpx1, Kidins220, Mrpl52, Rpl22l1, Plekhg3, Serp2, Tmem87b, Ergic3, Selenoh, Atad3a, Jazf1,
Csmd2, Rpl39, Gpr27, Mdp1, Kcnj3, Sergef, Parva, Slitrk1, Ppp1r9a, Timm8b, Hmgn3, Zfand3, Copg2, Nck2, Evi5l, Lrig2, Mvd, Bckdk, Arl2bp, Dsel, Zcchc3, Aarsd1, Polr2a, Maged1, Ttc39c,
Serpinb2, Adgrb2, Rex1bd, Xylt2, Wdsub1, Cox7a2, Trpv2, Dcaf6, Tmem131l, Gpr150, Ndufs6, Gpr158, Lrrc45, Arhgef40, Crmp1, Pin1rt1, Eif4a3l1, Oaz1, Abcc1, Tmem219, Cox16, Cactin, Fndc3a, Hpdl, Ndufab1,
Cidea, Magi1, Ankrd44, Myt1l, Prmt2, Scrn1, Stk16, U2af1, Naa38, Rpl13a, Prkag1, Rps6ka4, Ccdc177, Cacna1d, Reln, Rpl14, Usp11, Nfkbia, Mrpl34, Vps13b, Zbtb22, Cmss1, Alg6, Fbxl17, Pnma3,
Fbxo41, Slc4a3, Nfkb1, Pgrmc1, Glrx5, Atp6v0c, Arfgef3, Me3, Ccdc12, Nipal3, Patz1, Map2k2, Ndufa6, Cisd1, Lrp1b, Kcnb2, Dgat2, Mknk1, Mvb12a, Rpl24, Creld1, Fam184b, Pcgf1, Gpaa1, Smim26,
Flywch2, Mpst, Tbca, Mplkipl1, Nexmif, B3gat2, Rasa4, Dynll2, Jpt1, Gtf2i, Dst, Tigd2, Pex5, Il1r1, Vat1l, Ubxn1, Nat14, Rnf144b, Ppp1r14c, Trnau1ap, Epc1, Cnnm2, Fkrp, Dlgap1, Col12a1,
Gprin3, Tia1, Malat1, Rev3l, Fbxl6, Pck2, Anp32b, Csmd1, Amdhd2, Dohh, Ryr3, St6galnac4, Proser2, Rps7, Mier2, St6galnac5, Insm1, Slc39a6, Uckl1, Rpl26, Slc16a14, Ap5s1, Ipcef1, Ankrd50, Ebf4,
Lrrc3, Gpd2, Hnrnpr, Urgcp, Abcd4, Rab24, Chdh, Sost, Znhit2, Tgfb3, Tmem169, Hyi, Upf3a, Rims2, Man2a1, Lmo1, Nfib, Tmem115, Abl1, Cox6b1, Fam98c, Ube2e3, Rplp0, Tsnax, Lrfn1,
Sgip1, Tmem132c, Rab27a, Pcdhb22, Gnl2, Strn4, Atox1, Aip, Lsm5, Pabpn1, Slc8a3, Nrip2, Ndufa1, Ralgapa1, Psmb4, Smarcb1, Tpbg, Ppox, Faf1, Maml3, Ubb, Adamts6, Uqcrq, Lmnb1, Eid2,
Nek6, Tnfaip8l1, Fis1, Lrtm2, Rpl35rt, Vwa5b2, Katnb1, Pik3cd, Smoc1, Sp5, Ppl, Gemin4, Arrdc1, Fut10, Epha7, Ncor1, Tfpt, Mif, Bbs7, Mgat1, Ranbp3, Faim, Styk1, Ppfia3, Eva1b,
Zdhhc16, Plxna2, Spg7, Eif2ak4, Slc75a1, Dus3l, Cgn, Scand1, Epha3, Rbm42, Rps10, Psmc3, As3mt, Tmem242, Mgll, Stard9, Stat5b, Ctu2, Cps1, Ctif, Mrps21, Zswim4, Tpcn2, Trim35, Zbtb45,
Osbpl3, Pkib, Tcerg1, Map1lc3a, Snx8, Nhlh2, Pola2, Macroh2a1, Ndufaf3, Lca5, Adcy3, Gspt2, Ankdd1a, Htra2, Sh2d3c, Fzr1, Atad2b, Uchl1, Zfp64, Brwd1, Ccl3, Commd4, Mrpl21, Hook2, Polr2c,
Tbc1d10a, Sgce, Idh3g, Rapgef2, Rpl32, Qsox1, Jund, Med28, Stk3, Pomgnt2, Rbm28, Arhgap44, Tmem198b, Phactr3, Timm44, Ppp1r14bl, Tmem203, Phf3, Gnb2, Fsd1, Pnkp, Samd14, Cenpb, Rcan3, Yif1b,
Sult4a1, Kcnj12, Uba2, Cadps2, Cfap410, Mtrex, Ndufb4, Map3k4, Cirsr, Trim66, Pgap4, Hs3st5, Fig4, Tbcc, Puf60, Fcsk, Slco2a1, Metap1d, Chuk, Zcchc8, Clic1, Chst12, Rpl19, Psmd6, Slc39a10,
Acbd6, Flot2, Hnrnpab, Cdc42bpg, Sh3yl1, Nfyc, Scg5, Hikeshi, Abhd17a, Rhbdf1, Fyn, Snrpb, Tm2d2, Hook1, Tmem67, Rpl37rt, Tut7, St6galnac6, Ywhab, Mpped2, Cnrip1, Fmc1, Dync2h1, Nelfb, Zmym2,
Tmc3, Amph, Rab15, Rack1, Ints1, Mrpl18, Dhx32, Herc1, Smim18, Ssbp3, Cldn14, Cers4, Dclk2, Mrps28, Micu1, Tspan17, Higd2a, Ndufa8, Matk, Timm23, Syngr3, Stoml1, Tbc1d22b, Prom1, Atp6v1e1,
Morn4, Cdk5r2, Exd2, Zdhhc13, Cdkn2d, Tpst2, Rtl8a, Cmtm7, Syt5, Kcnk2, Syn3, Phc1, Bex1, Cbx8, Mcu, Slc7a4, Tm2d3, Hyls1, Smpd2, Zfpm1, Eps8, Fuom, Lancl2, Uvrag, Wdr45b,
Clptm1, Asxl3, Alcam, Src, Col9a2, Rpl28, Sncb, Tenm2, Wdr48, Pex19, Atxn7l3b, Pdhb, Ppp1r21, Ranbp17, Fndc10l, Cadm4, Abcd2, Ehbp1, Srebf2, Vps37d, Zscan10, Fstl5, Ndufb8, Ubiad1, Tubb2a,
Scyl1, Mvk, Ltk, Nfyb, Spout1, Ccdc106, Prkra, Zcchc14, Nfkbil1, Lsm7, Egln1, Timm22, Slc35f3, Psmd3, Thap11, Rnf112, Rpl9, Macrod1, Neu1, Coil, Slc35h1, Hnf1b, Plxna1, Tafa5, Tmub1,
Shd, Anapc1, Tpgs1, Rps6kc1, Phlpp2, Antkmt, Arf5, Capn5, Cox4i1, Nyap2, Rps19, Ttc28, Plcxd1, Myh13, Zmynd11, Taf11, Ehmt2, Ica1l, Rab1b, Fam181b, Cbx4, Mief2, Adcyap1r1, Timm13, Stag1,
Cox6c, Prr22, Fut8, Rps20, Dapk3, Synpr, Ncoa2, Ankrd10, Cox14, Sh3glb2, Pde3a, Fbxo10, Syt13, Arpp21, Chmp4b, Stradb, Arfgap1, Coro1a, Nrip1, Nme2, Ndufa5, Mb21d2, Lrfn4, Etv4, Snrnp70,
Fbxo31, Igsf10, Jph3, Mocs2, Ripply2, Pomgnt1, Flrt3, Rtn1, Lrrn1, Tbc1d23, Trim32, Ppm1a, Rpl36, Gdi1, Vezt, Ssr4, Prdx5, Cd83, Impdh1, Cox7c, Adprh, Eml4, Mrps7, Slc11a2, Sec61b,
Col19a1, Mrpl53, Rmnd5b, Tro, Pank4, Slc35b1, Mrps24, Rpl37a, Rtf1, Tapt1, Tbc1d1, Nipbl, Bub3, Grik2, Coq7, Fancc, Mtmr11, Snx11, Cd99l2, Mfn1, Cox8a, Psmb3, Cops9, Pclo, Trappc3,
S1pr2, Cd200, Vps13a, Tap2, Rpsa, Tmem132e, Ppp2r2b, Mest, Ubxn6, Mff, Ndufc2, Inafm1, Ndufa13, Rnaseh2c, Tmem134, Ccdc39, Zbtb37, Haghl, Fam13a, Gng2, Slc25a12, Chrna7, Cacng4, Rpl18, Ube2o,
Dennd4c, Fibp, Fahd2a, Pbp2, Lctl, Rps8, Robo1, Tmbim6, Tmem150a, Unc13c, Coa3, Pkn1, Med18, Nsd2, Rpp21, Cdh20, Romo1, Slc35e4, Smdt1, Ppfia2, Brsk1, Samm50, Ss18, Wtip, Prmt1,
Trpc6, Cdk10, Krtcap2, Slc2a9, Slc25a27, Ndufs2, Asl, Csnk1g2, Wdr59, Cox19, Tmem160, Elovl2, Cdc42bpb, Cacna1b, Onecut2, Slc9a9, Smurf1, Cc2d1a, Iqsec2, Calm3, Cdk5, Mdga1, Mrps12, Wdr81, Fem1a,
Lpcat1, Gprasp1, Cdh19, Bola1, Vash1, Gapvd1, Myl6, Cep120, Scaper, Uba52, Zscan2, Tshz1, Gaa, Med24, Polr1c, Csf2ra, Pdgfa, Hint1, Stmn3, Nyap1, Sobp, Abhd8, Bax, Anks6, Asic2,
Rps29, Nf1, Ago4, Klhl29, Rpl35a, Bpifb6, Aldh2, Tm7sf2, Maf1, Cemip, Nfxl1, Tnik, Atp6v1b2, Ecpas, Trip10, Psmd8, Arfgap3, Rnps1, Aacs, Aldh16a1, Fbxo6, Stat1, Bet1l, Rnasek, Syt16,
Dctn3, Mfn2, Txndc15, Pym1, Pfdn6, Fgfr4, Adra2c, Ppp6r3, Tram1l1, Fancg, Stx6, Crppa, Luc7l3, Tapbpl, Syn2, Atp6v0b, Necab1, Prxl2b, Twf2, Map3k7, Gpd1, C2cd5, Mrpl14, Srd5a3, Ntn4,
Dgkd, Uqcc2, Fxyd6, Spred3, Gadd45g, Slc44a5, Radil, Tmtc2, Ppp1r26, Rpl34, Map3k5, Pam16, Cavin3, Fam110b, Timm17a, Csnk1d, Celf4, Acads, Muc15, Guk1, Mtln, Cyth1, Alas1, Rps28, Vps13c,
Polr1d, Ppp1r35, Dcaf5, Lrrtm2, Phactr1, Itgax, Bag6, Pmm1, Txnrd2, Atp6v1f, Slitrk2, Ulk2, Chd9, Apmap, Akt1s1, Cdh22, Fam171b, Casd1, Atrx, Asphd2, Angpt1, Snrpc, Mark1, Eml6, Snca,
Gipc1, Rps9, Phpt1, Mrps18c, Xrn1, Cited2, Rps21, Cst6, Ndufa11, Sema3a, Plin2, Atp6v0a1, Minar1, Dcaf12l1, Polr2i, Chmp1a, Nme3, Meis1, Ier5, Crlf2, Gale, Tomm40, Svop, Polr2f, Tnfsf9,
Srp68, Clasrp
